Gene list: BRD-K45519638
Species: Homo sapiens
Database: Harmonizome dataset LINCS L1000 CMAP Chemical Perturbation Consensus Signatures
Set type: small molecule perturbation
Association: gene-small molecule associations by differential expression of gene following small molecule perturbation
Measurement: gene expression by L1000 assay

Increased expression (272):
MICALL2, RHPN1-AS1, SLC6A8, TMEM51, TST, ANGPTL4, SFI1, LGALS9, ATP1B2, CITED1, ADAT1, H2AC25, MCHR1, UBE2O, IPO13, ALDH9A1, HAGH, CRAT, RETREG1, SIGLEC1, OAZ2, TMEM255A, CBY1, TTC21B, LOC283683,
DEGS1, TP53AIP1, SNTB2, CADM4, TMED3, UNG, DGKG, B3GALT5, FAM90A1, PLEKHA1, TXN2, SIGLEC7, BRME1, TRPM8, CLUHP3, ACTL8, LUZP4, HRK, OR10J1, KIRREL1, AMHR2, PEX11A, SLC2A11, TULP3, TCF7,
SH3BGRL, FAM120C, MUC3A, PIK3R3, ACADVL, PHKA1, APOE, GGT1, FRMD4A, ST13, RSPH14, INPP5J, SLC16A10, MLF2, SNX29, GAL3ST1, MICAL3, NARF, FAM153A, GGTLC1, TAX1BP1, OAT, CWH43, KPNA6, TMBIM6,
PNMT, POLR2J4, AP1B1, PPARD, FANCC, TK1, VPS33B, MAGT1, KCNE1, TRIM38, SMPD2, TREML2, MOGAT2, CENPBD2P, IL23A, DCXR, MC2R, DPEP2, IPPK, CABIN1, NPRL3, NEK2, NUP214, INPP5K, CIAO3,
BBS4, KIAA0753, RNF186, RANBP10, INHA, MX1, TMEM143, SIRT6, TRMU, CRYGA, FLRT1, GAL, ADORA3, XPNPEP3, NEU3, LGALS3, HSF4, CRHR1, KRI1, TYROBP, MAPK11, ARVCF, GFOD2, PKMYT1, NDUFA9,
EFNA4, CLSTN3, RPUSD2, BAIAP3, TCIRG1, AHSA1, ZNF671, FKBP4, TMEM120B, SDF2L1, GSTZ1, RASSF1, GLCE, PAFAH2, SLC27A6, LHFPL2, ATP8B4, DSTYK, CS, IKBKE, FABP7, ACO1, OAZ3, TCN2, BCO1,
LUC7L, LRRFIP1, SLC2A4, CD44, HIP1R, MT3, USP29, ARNT2, PLD1, RLBP1, ZNF562, CRYBB1, CHRNA6, PPIL2, FICD, BLM, REEP2, MOB3B, RPS28, SIGLEC9, PRSS50, SMAD5-AS1, PLP2, CERS4, BTD,
TRMT2B, PIP5K1A, RFNG, APOD, DSCR4, RDH5, KRTAP2-4, DNAJC4, MAOB, TMEM147-AS1, RAD54L2, IL2RG, SGTA, AQP7, MPZ, HPCAL1, TMEM158, OR3A3, STARD3, GUK1, PNPLA2, ADAMTS12, PIAS1, FPR3, UQCR10,
CCR4, DCTN2, ZNF221, CRYBB2P1, AMH, LY6G5C, IFFO1, EDN3, MYO9A, RNF216, MC5R, MMP20, CLCN7, RNASEL, SEC14L1P1, UBE2L3, POLR2A, AMPD3, VGF, TUBB4A, KIF13A, CDON, NDUFAF3, TRIM9, TPMT,
CAMK2N1, E2F4, PITPNC1, BTNL2, CES3, TGFA, COL9A1, COQ6, DCT, DPF1, MANBA, ABCD1, TREM2, ASIC3, DRC4, HMOX1, RNF40, PHEX, SLC25A1, YIPF6, CTSW, ATP6V0C, B4GALT3, KCNJ5, NT5DC3,
SLC47A1, POLE, DLST, IDH2, P2RY4, DHX40, FMO1, DHX58, TRADD, KCTD13, USP9X, BMP7, MAGEB2, TNFRSF25, ZNF205-AS1, PPFIBP1, MSRA, ADRM1, VWA5A, ZP2, TNFRSF11A, GDPD3

Decreased expression (215):
SERTAD3, ZPR1, SCCPDH, SEM1, ENC1, UGP2, MBOAT2, KCNA5, SERPINA10, SMAD7, COL5A1, VGLL3, FAT4, DACT1, UNC45A, SMAD3, TTC27, PTGIS, TBL1Y, CCDC90B, F7, CCT4, OXSR1, BICC1, PJA1,
AZI2, FGL1, GPX2, KCMF1, HOXC13, PKP4, WSB2, FBXL4, SPATS2L, ETFA, FZD5, BACE1, DDX54, BICRAL, PDE1A, ITGBL1, LRRC32, RPL7, PLPPR4, TM4SF1, HTR2A, STK25, ZNHIT6, ACVR2A, SLC20A1,
IL21, EED, F9, BAAT, TBC1D2, C4BPB, CCN4, GAB2, TTR, KRT16, TFPI, ATIC, NARS2, UBL4A, SMAD6, NSD2, C5, RNF220, SMYD2, SMARCAL1, SLC9D1, CES1, DUSP7, STRN3, VTN,
DCAF17, MYT1L, SLC17A9, APOA2, DSC2, NDST2, TXNL1, PPA1, ZEB2, HTR2C, SPIN1, IL7, ZNF135, DYNC1LI1, TNFRSF14, CENPB, STK17B, WDR1, PIEZO2, RWDD3, CYTIP, EI24, FGF21, ACVR1, LMO7,
SETBP1, BHLHE40, KRTAP1-1, OLFML2B, BDH1, LARS2, HMG20A, DCPS, TTC33, AIMP2, NABP1, DNASE1L1, CDS2, PRELID3A, SNRPD2, CEACAM5, CFHR2, RPS27L, SLC25A15, PTPN2, NDUFA10, DMAC2, TENM4, HOXA1, PER3,
RPL26, PTPRD, KCNK15, TM9SF4, RPH3A, LMCD1, SLITRK5, REEP5, MEX3C, USP7, GCFC2, SEH1L, R3HDM1, CBLB, DOK4, TBX6, RFX3, CTBP1, MUC5B, FAM216A, LUC7L2, ALDH3A2, SET, LRP6, APOBEC3A,
CYP2C9, ACKR3, CEP162, SYNJ2, VCAN, H6PD, POFUT1, C9, ABI2, EBAG9, SPRR2B, SLC66A2, IL26, PPL, SMAD4, SOCS7, CLCC1, SPANXD, SYNE3, CCDC6, TRIP6, PMAIP1, ZNF423, IQSEC3, PFDN4,
MMD, CACNA1S, SLC16A5, MARCKS, RAP1GDS1, MCUB, CH25H, KRT7, FASTKD2, THSD4, PHACTR1, TSPAN14, SERPINC1, OR10H1, COG4, SLC43A3, CRISPLD2, RDH14, HAS1, GRK5, RPS7, ABCB11, C1GALT1, CRP, AGTPBP1,
ANKRD40, APOA1, TECPR2, NACC2, ID1, HTRA2, QTMAN, FBL, RIOX2, COMP, DUSP2, KYAT3, LAMC2, DNAAF2, SERBP1
